Organism: Homo sapiens
Source: CM4AI KOLF21J CRISPRi Gene Perturbation Atlas, Harmonizome

Up-regulated genes (217):
AADACL3, AANAT, ABCC9, ABHD15, ACBD3, ACTR2, ADAM33, ADRB2, AGBL4, ANKK1, ANKRD18A, ANKRD26, ANKRD36, APPBP2, AQP1, ATP1A4, ATPAF1, AURKC, AZIN2, BAZ2A, BCL2L11, BHLHE41, BMP5, BOLL, BSND,
BSX, C1orf116, C1QTNF12, C3AR1, C9, CCDC198, CCDC38, CD48, CD80, CDC34, CELF3, CFAP44, CFP, CIAO1, CISD2, CLDN16, CLEC20A, CLEC4D, CLIP4, COL6A6, COX7A1, CRYBA1, CSNK2A2IP, CTRC, CTSF,
CUEDC2, CYP26B1, DDX53, DIO3, DIPK1C, DNAH10, DND1, DUSP9, DYNLT5, EEF2, EFEMP2, ENKUR, EPHX4, ERVW-1, F2RL3, FAM161B, FAM9B, FAM9C, FGF3, FKBP11, FLACC1, FNDC8, FPR1, GABRA4, GARIN1A,
GART, GATA3, GGT5, GIP, GJB1, GOLGA8H, GPR17, GPR50, GREM1, GZMM, HES7, HJV, HKDC1, HLA-G, HMGCS2, HOMER3, HSD17B13, HSD17B8, HSPA9, IER5L, IFITM10, IGIP, IL12A, ILRUN, ISYNA1,
ITGA11, JAML, KCNC2, KCNE2, KIAA2012, KLHL18, KLHL35, LGALS12, LGI1, LMNB2, LOC124900192, LOC124900467, LOC124903233, LRATD2, LVRN, LY6K, LZTS1, MAP3K19, MARCOL, MED21, MFAP4, MINAR1, MOGAT3, MPPED2, MTMR11,
MUC22, MYH13, MYL11, MYRIP, MZB1, N4BP1, NECAB2, NEDD8, NEUROD2, NHSL3, NIP7, NPIPB7, NPY2R, NUTM2D, OPRK1, OPRL1, OPRM1, PABPC1L2A, PAX2, PCDHGB5, PDC, PDXP, PGA5, PGM5, PIK3C2G,
PIRT, PIWIL3, PLCZ1, PNKP, PON1, PRB4, PRDM1, PRKCH, PRRX1, PTPN18, PVALB, PYGO1, RAD21L1, RAD9A, RERGL, RHAG, RIMBP2, RIOK1, RNF214, ROM1, RPS21, RS1, SEL1L2, SEPTIN6, SERTM1,
SLC22A7, SLC6A2, SLC7A4, SLFN12L, SMPDL3A, SPATA31G1, SPATS1, SPDYE16, SPINK9, SPMIP11, SRGN, STAB2, STX19, SULT2A1, TAFA3, TAS2R60, TBX15, TCEAL8, TEKT1, THSD7B, TMC8, TMEM176B, TMEM214, TMEM222, TMEM235,
TMEM242, TMEM52B, TMPRSS11A, TNFRSF9, TREML2, TRHR, TSGA13, TSPAN32, TSPAN8, TTR, TZMP1, UTP23, VBP1, XCL1, ZNF275, ZNF443, ZNF804B

Silenced gene: EXTL3
